Gene list: BB-84-DG64_10uM
Species: Homo sapiens
Database: Harmonizome dataset NIBR DRUG-seq U2OS MoA Box Gene Expression Profiles
Description: Dose=10uM (Novartis)
Set type: drug perturbation
Association: gene-drug perturbation associations by differential expression of gene following drug perturbation
Measurement: gene expression by RNA-seq

Increased expression (269):
S100A6, CDPF1, FDXR, S100A2, RPS19, MT2A, GPX1, RPS18, TIMP1, RPLP1, NDUFAF8, MYL12B, MT1E, TP53I3, RPS27L, BAX, RPSA, RPS27, RPL13A, RPL18, RPL28, RPS14, RPL38, S100A10, IL18,
HRNR, PHPT1, SERPINE1, GSTP1, LCE1C, FRMD6, MRPL13, TXNRD2, RPS7, KRT17, CCND2, FAU, NME1, BLVRB, RPL37, RPS15A, SUGCT, RPS15, OST4, PHLDA3, CYFIP2, NNMT, C19orf33, TREM2, COX6A1,
RPL35A, SSR3, RPL18A, RPL37A, ROMO1, MVP, ZNF593, RHOC, RPL36, CHURC1-FNTB, COX6B1, UQCR11, TGM2, TRIP6, RPL19, RPL31, UBA52, MZT2B, SSR4, FAAP20, CST3, RPL15, RPS10, ITM2C, AP1S1,
RPL22L1, MIMS2, DNPH1, DOK7, NPDC1, ATP5F1E, GALE, RPS5, NECTIN4, RPL41, RPS2, GDF15, GPC1, SDC4, KRTAP2-3, MLF2, LAMTOR4, LCE1B, RPS9, ITGA3, VPS28, CD63, RPL8, PARD6G, LCE1E,
SYTL1, BBC3, MAFF, SYTL3, REXO2, NDUFA3, HSPA8, S100A11, ANXA2, UBC, RACK1, UQCRFS1, APOBEC3C, ERGIC3, UQCR10, LGALS1, LRP10, TRNP1, ZNHIT1, GLS2, PLK3, PMEPA1, A1BG, RPS3, SHC1,
ALOX5, PSME2, CLIC1, SHISA5, KANK3, LYPLA2, RPLP2, TNFRSF10B, SQSTM1, S100A9, CCND1, IFITM3, LAMTOR1, MFGE8, NF2, SLC25A3, MZT2A, APEH, NUPR1, NDUFA13, RPS3A, KRT18, VGF, MXD4, OCIAD2,
IFI27L2, SDC1, MPG, SNRPD2, SCAND1, FHL2, UQCRH, PAGE2B, ABHD14A-ACY1, TP53INP1, CES2, NDUFS5, ASAH1, NDUFB2, RBM38, RPL22, ATP6V1F, CCDC85B, STARD10, SPNS1, CYSRT1, PDLIM4, MICALL1, CCL3, RABAC1,
TRPM2, BCL2L1, MUC12, ANKRD1, TMEM134, TNFAIP1, F2R, NDUFA9, NINJ1, PSMD3, HMOX2, SERF2, MICOS13, YIF1A, SLC25A39, RPL32, CTTN, SAT2, RPL39, RPL34, MAPKAPK3, TBCB, IER3, PLCD3, LAGE3,
CD82, EPHA2, LZTS1, OAF, AVPI1, POLR2H, VPS25, RPL12, CCL4, DUSP3, PSORS1C1, EIF3L, MYEOV, RPL3, DDOST, CD44, SEC61A1, DGKA, RPL10A, PPP3CA, ATP5MC2, TUSC2, RPS21, KISS1, RPL7A,
CMBL, FES, SPANXA1, NOP10, MAP2K3, TMBIM6, FTL, NADSYN1, NTPCR, ARVCF, INKA2, GLRX, BLOC1S1, TMSB10, MRPL36, CHPF, AMIGO2, ATOX1, TMEM219, CD59, RPL7, UBL5, CIB1, AURKAIP1, PITPNC1,
PTRHD1, AREG, ELOVL1, TRIML2, TMA7, LRRC75A, PROCR, ANKRD34A, NDUFB7, C1D, MRPS16, SLC39A13, YBX3, SULF2, ETV4, PFDN5, MDM2, ISCU, CCL3L1

Decreased expression (259):
DHRS2, RRM2, CDC20, BIRC5, TK1, TACC3, SCD, MYBL2, UBE2C, MYL6, TUBA1B, CENPM, MELK, TUBB4B, MCM3, PPM1G, CDCA3, TUBB2B, PRR11, CENPF, MAGED1, KPNB1, STMN1, PKMYT1, KIF2C,
PTMA, CALM3, SERPINH1, AURKB, TMSB4X, PRPF19, MCM7, HNRNPD, PIMREG, CENPA, HNRNPAB, CDCA8, CXCL14, PSRC1, MKI67, FADS2, HSPA1A, FOXM1, TUBA3C, TPX2, APOBEC3B, PCLAF, E2F1, GINS2, DAG1,
DNMT1, HAUS8, CDKN3, SPAG5, MXD3, KIF22, LUC7L, KIFC1, NCAPH2, SIVA1, MCM5, NUP62, FXYD6-FXYD2, CBX2, SUV39H1, YBX1, ACTG1, SUN2, XRCC6, PIF1, PARP2, PHGDH, KIF5B, AURKA, HSPB1,
TNNT1, MFAP2, HIRIP3, VPS72, RNASEH2A, KIF4A, FANCA, NONO, SREBF1, DNAJC5, ANLN, FEN1, CKAP5, HCFC1, SH3D19, MDK, CHD4, CDCA5, PLK1, PHF19, ZWINT, SLC25A1, NFKBIA, RAB8A, CDCA4,
SENP1, POC1A, STIP1, TROAP, DCAF7, CDC25B, EWSR1, INTS4, RBM10, POLE, ILF3, HJURP, MARCKSL1, CBX1, CDC25C, SNRPA, BMP4, HDGFL2, CENPH, MTCH1, TUBA1C, ASF1B, CENPO, CCNF, CDC45,
CRABP2, TPGS2, RANBP1, KNSTRN, ARF6, SMIM29, CNN1, NES, NSD2, C1orf198, ILF2, POLA2, CCNB2, MCM6, TRAIP, MUSK, ESPL1, ABHD12, TPI1, ZNF740, TMPO, COTL1, PGP, ARHGEF39, MRGBP,
KIF20A, TEDC1, HNRNPA0, ARF1, DTYMK, TPM1, FSTL1, KTN1, CDC6, CCNI, AP1M2, DNAJC8, TRIP13, SUMO2, SF3B6, DYNLL2, NCAPD2, GSTM4, PRC1, TCOF1, LSM4, PRDX1, TUBB, TTF2, THOC6,
DUT, GNAS, HMGB3, CDKN2C, SF1, ANP32B, ALKBH5, PIM3, SNRNP70, RNF187, PAFAH1B3, POTEF, ARID1A, COL1A1, ENO1, EIF3B, FLOT1, UBAP2L, NUF2, LAS1L, TCF7L1, CALM2, HDLBP, STEAP3, NOP56,
ANAPC15, JDP2, HNRNPUL1, CDT1, DHX9, LDHA, TMEM97, VAPA, TCHP, XPO1, RALY, ATP6V0C, WASF2, ZNF395, HNRNPA2B1, ZMIZ1, EDARADD, CDKN1B, SRSF2, PPDPF, DHCR7, RNPS1, C1QTNF2, PUF60, EZH2,
CKAP2L, RAD54L, RPN1, ALDH3B1, EIF3C, RHNO1, SAPCD2, RNF26, TRMU, SF3B4, ELAVL1, CNOT9, RNF43, STARD8, FASN, MPRIP, CNPY4, MEPCE, U2AF2, PCIF1, SRRT, POLR1A, NFIB, SSRP1, WNT11,
C8orf33, KRT80, C9orf78, FANCD2, JUND, UBTF, LRRC37B, TNS3, LSM7
